Organism: Homo sapiens
Source: Harmonizome dataset LINCS L1000 CMAP Signatures of Differentially Expressed Genes for Small Molecules
Set type: small molecule perturbation
Association: gene-small molecule associations by differential expression of gene following small molecule perturbation
Measurement: gene expression by L1000 assay

Increased expression (254):
KDM4B, LAGE3, SH3GLB2, SH3YL1, GUK1, PTN, KCNMA1, BSCL2, WSB1, SLC39A8, CDC42, FRY, COL6A2, HLA-DQA1, CSRP2, STC1, GPX3, FOXF1, SLC14A1, IFITM3, 1060P11.3, CAV1, WARS1, COG5, ERP29,
CPM, CD9, ECHDC2, SOD1, ENSA, CEACAM6, RGS10, AQP3, ASAH1, SCARB2, HMGN4, RPA3, MAGI2, LEF1, CPVL, TPP1, LAMP2, RRAGD, CDKN1C, NIBAN1, TRIL, GOLM1, HLA-DPB1, PIGT, IFITM1,
EID1, CD3D, MT1E, CD47, ST3GAL5, CTTN, F8, GSTP1, ANXA1, UCHL1, RGS4, MAOB, ALDH5A1, RBP1, NMU, PTGS1, ENPP4, HTATIP2, EPCAM, NEBL, MAGEA3, SERPING1, MT1M, SSPN, HGF,
CMC4, TSPAN7, BLTP2, ALDH6A1, STEAP1, MED13L, MAGEA12, PSMB9, F3, ASPN, MAN2B2, SORD, PPT1, NUCB1, HSD11B1, TSPAN13, NR1D2, ABHD6, RASGRP1, FST, TRBC1, MAOA, SCPEP1, MAGEA6, ACVR1B,
SLIT2, TSPAN31, PLPP1, CUL4B, CERS6, IFI30, POSTN, ATP2B1, PCYOX1, ADCY1, ARL4C, TTC39A, GAA, P3H2, IFITM2, ALDH1A3, SULF1, FBLN1, PCP4, COL2A1, FOLR1, CCL8, CXCL9, CKB, NR4A2,
TMEM47, RHOBTB3, COLEC12, EGR1, P4HTM, PHKA1, PROS1, STXBP2, GALC, ECM1, SPINT2, TKTL1, TUSC3, PPARG, GPNMB, CRTAP, AMFR, SHC1, SLC4A4, CTSO, STAT1, SELENOW, S100A4, MT1F, IGFBP3,
LTBP1, NGRN, MFAP2, ATRAID, F11R, POLR2L, IFT57, TNFSF10, SEL1L3, TIAM1, ISYNA1, KCNJ2, GPM6A, STK39, XIST, APLP2, IL6ST, GALNT7, TMEM158, MXI1, CXCL10, HLA-G, TMSB15A, EPAS1, LDOC1,
MSN, IDS, SCD5, GALNT12, CYBRD1, DRAP1, SPP1, TM2D1, ENPEP, CFI, TRH, RCAN1, ADGRF5, HLA-DQB1, SERPINE2, PALLD, ZNF264, GM2A, TSPAN6, CLEC2B, CCL4, OLFM4, RTN1, LMO4, MAN2B1,
WIF1, PSPH, RGS5, SLC6A8, ADIRF, NXT2, SVIL, PDZK1, ECI1, RGS1, DES, LRBA, SERPINA1, METRN, RIDA, ITPR1, PLS3, KRT19, KDM5A, COL5A2, HSPB8, ELOB, NTS, MGP, GUSB,
MDFIC, CEP70, BBX, TGFA, IL7R, GNS, FMO2, PRAME, COL6A1, CLU, SQOR, COL6A3, EFEMP1, COL3A1, G0S2, HIP1, EPB41L3, CADM1, PER3, TMEM106B, TCTN1, MME, NRP1, GDE1, HERC5,
TTC3, ADD3, DDAH1, NUPR1

Decreased expression (173):
ADGRG6, AKR1B10, AKR1C2, ALCAM, ARF6, ARG1, ASS1, ATP1B1, AURKA, BAX, BPHL, BTBD3, CA2, CALML5, CASP7, CCL20, CCNA2, CCNB2, CD36, CDC20, CDC25A, CDK1, CDKN1A, CDKN1B, CEBPA,
CEBPB, CHORDC1, CKS2, CLTA, CLTC, CRK, CSE1L, CXCL14, DAAM1, DDX3Y, DHRS2, DLK1, DNAJA1, DNAJB1, EIF1AY, ERBB2, EZH2, FASTKD5, FERMT1, GINS1, GLDC, GLRX, GOLT1B, GSPT2, H2AX,
HEATR1, HMGCS1, HMOX1, HNRNPD, HPGD, HSPA1A, HSPA8, HSPH1, ID2, IDI1, IER5, IGF1R, IGFBP4, IGHM, IGKV1-5, IGKV4-1, IL32, IVNS1ABP, JAG1, JCHAIN, JMJD6, KDM5D, KLK10, KLK11, KLK5,
KLK6, KPNA2, KRT10, KRT14, KRT17, KRT23, KRT81, LDLR, LOC100505650, LTF, LY6D, LYZ, MAFF, MAP3K4, MARCKS, MARCKSL1, MCAM, MED17, MELK, METTL3, MKI67, MREG, MRPS2, MTUS1, MYC,
N4BP2L2, NFIL3, NFKBIA, NGDN, NOP56, NR1H2, NSG1, NUP62, OPN3, PARP2, PCLAF, PCNA, PLCXD1, PLK1, PLP1, PNP, POLE2, POU2AF1, PPIP5K2, PRP4K, PSMG1, PTPRZ1, PUF60, RAE1, RAPGEF2,
RASSF2, RDX, RNASE1, RNF38, RNPS1, RRAS2, RRM2, RRP1B, S100A7, S100A9, S100P, SCAND1, SERPINB2, SERPINB3, SERPINB4, SH3TC1, SLC38A2, SLC5A3, SMAD7, SNRPB, SNRPB2, SOX4, STAB1, SYNCRIP, TBP,
TCP1, TGFBI, TGFBR2, TIMM9, TLE1, TM4SF1, TMEM97, TOP2A, TUBA4A, TUBB2A, TUBB3, TUBB4B, TXLNA, TYMS, UBE2C, UQCRFS1, USP22, USP7, VCAN, XBP1, YTHDF1, ZFP36L2, ZMYM2

Set: BRD-K79090631_CGP-60474_HEPG2_24_h_3.33_um
